CPC006 MCF7 24H-BRD-K60219430-10.0
Homo sapiens, Enrichr library LINCS L1000 Chem Pert

Set type: genes differentially expressed after treatment with a drug or compound
Resource: https://clue.io/

Up-regulated or higher (22):
ADH5, AMACR, APOE, ASMTL, ASRGL1, BHLHE40, BNC2, CALM1, CCL5, CDHR1, CHD8, DBH, EFNB2, EHMT1, EYA2, GOLGA2, HLA-DRA, NR4A3, NVL, OR7C1, XRCC4, ZNF287

Down-regulated or lower (10):
- CXCL2 (C-X-C motif chemokine ligand 2)
- PAK4 (p21 (RAC1) activated kinase 4)
- DENND3 (DENN domain containing 3)
- ZSCAN2 (zinc finger and SCAN domain containing 2)
- GABBR1 (gamma-aminobutyric acid type B receptor subunit 1)
- MPP3 (MAGUK p55 scaffold protein 3)
- EXT2 (exostosin glycosyltransferase 2)
- DFFB (DNA fragmentation factor subunit beta)
- CD7 (CD7 molecule)
- BMAL1 (basic helix-loop-helix ARNT like 1)
